Set: BMS-754807
Species: Homo sapiens
Database: Enrichr library LINCS L1000 Chem Pert Consensus Sigs
Set type: genes differentially expressed after treatment with a drug or compound
Resource: https://maayanlab.cloud/sigcom-lincs/#/Download

Up-regulated or higher (246):
FABP4, LAPTM4A, HBP1, SMAD3, CCNG2, ZMYM2, WDTC1, SEMA3C, CEACAM6, C1RL, DNAJC12, ZNF638, SYF2, TPM2, XPC, IGBP1, SH3BGRL, COL15A1, S100A14, SARAF, EPHX1, NUPR1, HEY1, PDGFRB, SOX4,
PERP, CXCL12, OLFM4, IGFBP5, TBC1D16, SOS2, LAMA4, DAB2, SLC35E2B, PIK3IP1, XBP1, NBEA, VGLL4, SORBS1, AZGP1, ARID4B, DIXDC1, C2CD5, S100P, A2M, ASPM, PHF21A, CPE, PEG10, PLXNB2,
PLCB1, CRABP2, TXNIP, PCK2, CCNG1, FOXO4, APOD, PCMTD2, CCDC28A, PNRC1, ERBB3, KRT23, SPATA20, RIN2, AKR1C2, LMOD1, LAMB1, DUSP4, GBP2, SLC67A1, SLC2A10, TIPARP, SLC7A11, ACKR3, RGS5,
PLPP3, MBNL2, KLF9, PDCD4, GABARAPL1, SESN1, GPSM2, GCC2, HNMT, GABRP, LXN, EFNA1, PLIN1, RNF103, AUH, ADD3, TBC1D8, MPST, FAXDC2, CFB, CIRBP, NFIL3, IL1R1, PBXIP1, ABCC3,
TMEM135, BRD8, ZCCHC24, CA12, BDH2, HSD17B11, PLEKHA5, BTG1, AKR1C3, IRS1, ID2, MVP, ULK1, PDK2, ZMIZ1, PDGFC, ANXA4, GPX4, PDK4, ADIPOQ, GULP1, MXI1, MINDY1, ZMYND8, ABCA1,
CHRDL1, NCOA2, NBR1, PLVAP, TST, YPEL5, NAV2, LRP10, CYP1B1, PDZRN3, TGFBR3, CSGALNACT1, ADIRF, ORAI3, TSC22D1, NOP53, CLEC2B, OGT, SERPINA3, TFPI, RAB13, ANGPTL2, BCL3, SYNM, MYH11,
NPIPA1, BAZ2B, CALCOCO1, KLHDC2, LUM, CEBPB, SEMA4C, FHL1, TNFSF10, CAT, ID3, PLPP1, TGIF1, GSN, MTUS1, LGALS3BP, SPON2, RARRES1, JADE2, ADAMTS5, KMT5B, AHR, ZHX2, TMX4, JAK1,
PPP2R5C, CFI, ARHGEF2, TRPS1, PRUNE2, SELENBP1, TGFB3, GAS1, TSC22D3, GDF15, CBR3, AKR1C1, CDK19, TMT1A, BASP1, CREBL2, CAMK2N1, TFF1, TCN1, ATP9A, TPP1, C1S, VPS13C, IGFBP4, JUP,
ECM1, WDR45, NUMA1, EPS8, GSDMB, ID1, DEPP1, RHOBTB1, SOCS2, ENPP1, ACADVL, SELENOP, POLD4, SFRP1, C1R, ACAA2, OSR2, DHRS3, TOP2A, TOB1, KLHL24, PLPP2, APOLD1, ABCA8, PBX1,
NFKBIA, MGP, PDGFD, DDIT4, IGF1R, GOLGA8H, ARMCX1, RETREG2, CDKN1B, ABCG1, STAT6, RPS27L, MARCKS, CAMLG, IRS2, DCLK1, ADH1B, MAOB, ENPP2, CRISP3, ZNF277

Down-regulated or lower (247):
ABCE1, ACAT2, ACOT7, ADM, AIMP1, AK4, AMD1, ANOS1, AQP4, ARC, ARPC5L, ATG101, ATP6V1D, BOP1, BRIX1, BTG3, BYSL, CCDC86, CCL2, CCND1, CCND3, CCNE1, CCNE2, CCT2, CCT5,
CD83, CDC25A, CDC45, CDC6, CDH2, CDK2, CENPU, CENPX, CFAP20, CHEK2, CHORDC1, CHST2, CMC2, COPS3, CORO1C, CRLF3, CRY1, CTNNAL1, CTPS1, CXCL8, CYCS, DCTPP1, DDX21, DDX39A, DDX56,
DHCR24, DHCR7, DKC1, DLK1, DNAJA1, DNAJB1, DONSON, DPH2, DSCC1, DTL, DUSP14, DUSP2, DUSP5, EAF2, EBNA1BP2, ECD, EGR1, EGR3, EIF1AX, EIF2S1, EIF3J, EIF4E, EIF5A, EMC8, EMP1,
EMP3, ENC1, ENOPH1, EXO1, EXOSC9, F2RL1, FABP7, FAM216A, FAR2, FEN1, FJX1, FKBP14, FOSB, FOSL1, FTSJ1, GADD45B, GAL, GALE, GALNT3, GBP1, GINS1, GINS2, GLIPR1, GLRX2, GRPEL1,
GSPT1, GTPBP4, HAT1, HBEGF, HMGA2, HMGCS1, HSPA14, HSPA6, HSPA8, HSPD1, HSPE1, HSPH1, HUS1, IDH3A, IDI1, INSIG1, JMJD6, JUN, KLHL18, KRT10, LCP1, LDHB, LRRC59, MAK16, MCM10,
MCM6, MICAL2, MPHOSPH6, MRPL17, MRPS12, MRTO4, MSH6, MSMO1, MYBL1, MYBL2, NAA15, NAV3, NCBP1, NCLN, NDUFAF4, NIP7, NOC3L, NOLC1, NOP16, NOP56, NUP155, NUP205, NUP58, NXT1, ODC1,
ORC6, PAICS, PAK1IP1, PDSS1, PEA15, PFDN2, PHLDA2, PLAUR, PMAIP1, PNO1, PNP, POLA2, POLE2, POLE3, POLR2D, POLR3K, POP1, POP7, PPAT, PPIF, PPRC1, PRMT1, PRPF4, PSMC3IP, PSMD11,
PTGS2, PTRH2, PTS, PTX3, PUDP, PUM3, PWP1, RAD51, RANBP1, RBM14, RFC2, RFC3, RGS4, RIOX2, RPP40, RRM2, RRP15, RRP1B, RRS1, SDF2L1, SEH1L, SERPINE1, SFPQ, SFTPC, SHQ1,
SKP2, SLBP, SLC20A1, SLC25A32, SLC7A6, SNRNP25, SNRPA1, SQLE, SRM, SRPRB, SRSF7, STIMATE, SUB1, TCEAL9, TEAD4, TEX10, TFRC, THUMPD2, TIMM13, TIMM17A, TIPIN, TMEM33, TMPO, TNFRSF12A, TRAPPC3,
TRIP13, TSC22D2, TSLIG3A, TSR1, TUBB2A, TUBB6, U2AF1, UAP1, UBE2N, UBE2NL, UCHL5, UCK2, UFD1, UPP1, UTP11, UTP18, UTP3, VRK1, WDR77, YKT6, YRDC, ZNF593
